BRD-K87539610
Homo sapiens, Harmonizome dataset LINCS L1000 CMAP Chemical Perturbation Consensus Signatures

Set type: small molecule perturbation
Association: gene-small molecule associations by differential expression of gene following small molecule perturbation
Measurement: gene expression by L1000 assay

Increased expression (3):
- HINT1 (histidine triad nucleotide binding protein 1)
- MFGE8 (milk fat globule EGF and factor V/VIII domain containing)
- SLC1A2 (solute carrier family 1 member 2)

Decreased expression (4):
HMG20B MFSD12 RUVBL1 SIM1
